Organism: Homo sapiens
Source: Enrichr library LINCS L1000 Chem Pert
Set type: genes differentially expressed after treatment with a drug or compound
Resource: https://clue.io/

Up-regulated or higher (33):
CDK2 NAXD CFAP45 CIZ1 GHR GNB5 CHRDL1 ABL1 MSH6 APMAP CBFA2T2 GPR12 HLA-DRA ARHGAP28 ATP7A CACYBP DNAJC9 CCDC7 DSG2 DLGAP1 CLPX CDC14B CA12 CLTA GPAA1
CALU CRISP1 ENPP1 GFAP TMEM230 NOTCH1 EP400 BATF

Down-regulated or lower (19):
- PGM5 (phosphoglucomutase 5)
- INPP5B (inositol polyphosphate-5-phosphatase B)
- IPO9 (importin 9)
- TAFAZZIN (tafazzin, phospholipid-lysophospholipid transacylase)
- WNT7A (Wnt family member 7A)
- NPEPL1 (aminopeptidase like 1)
- RPA1 (replication protein A1)
- ZSCAN12 (zinc finger and SCAN domain containing 12)
- KLHDC8A (kelch domain containing 8A)
- LAGE3 (L antigen family member 3)
- CCDC25 (coiled-coil domain containing 25)
- ZYX (zyxin)
- HTR3A (5-hydroxytryptamine receptor 3A)
- REEP4 (receptor accessory protein 4)
- ANAPC5 (anaphase promoting complex subunit 5)
- WSB2 (WD repeat and SOCS box containing 2)
- ZSCAN16 (zinc finger and SCAN domain containing 16)
- GNAT1 (G protein subunit alpha transducin 1)
- RREB1 (ras responsive element binding protein 1)

Gene list: CPC001 VCAP 24H-rimcazole dihydrochloride-10.0
